Organism: Homo sapiens
Source: Harmonizome dataset Tahoe Therapeutics Tahoe 100M Perturbation Atlas
Set type: drug perturbation
Association: gene-drug perturbation associations by differential expression of gene following drug perturbation
Measurement: gene expression by RNA-seq

Increased expression (100):
FLNB, TIMP3, TRIO, GPRC5A, SLC35F3, GRB10, PODXL, MYH9, SLC6A6, NCOR2, ADAMTS16, FLNA, CALR, EPHA2, MEGF6, LAMA5, NAV2, IGF2, KCNMA1, HSPG2, FOSL1, SLCO4A1, ANKRD11, ITGB4, TINAGL1,
SULF1, PHLDB2, PLEC, AMOTL1, ENO1, MSN, P4HB, GPRC5B, BLCAP, MEF2A, B4GALT5, PRELID2, PSD3, RPL23, MYO10, CD9, TNIP1, MTSS1, AKAP13, EFHD2, ACTN4, GANAB, CALU, PDK3, TPM3,
LAMC1, COL17A1, SQLE, ASAP2, HSPA5, SH3PXD2A, SERPINE1, DLG1, KIAA1217, HIVEP3, EPB41L1, ABTB2, EEF1G, ZMIZ1, RASA3, CD47, VASP, SLC45A4, KCNK1, AOPEP, DYNC2I1, RAI1, PPP1R15A, LAMC2, ITGA3,
ST3GAL6, ITPR3, HMGA1, CALB1, DPYSL2, ZMYND8, RPS8, HERC3, PTPRJ, CEP250, KLF7, BHLHE40, GNPDA1, HERC4, ESYT2, STK10, ERO1A, PFN1, OGA, FHIP1A, HLA-B, CMIP, B2M, POLR2A, TNS4

Decreased expression (100):
- CD55 (CD55 molecule (Cromer blood group))
- GAPDH (glyceraldehyde-3-phosphate dehydrogenase)
- CLU (clusterin)
- MYOF (myoferlin)
- RPS2 (ribosomal protein S2)
- LOC112694756 (uncharaterized LOC112694756)
- INTS6 (integrator complex subunit 6)
- LMO7 (LIM domain 7)
- CDK6 (cyclin dependent kinase 6)
- YWHAZ (tyrosine 3-monooxygenase/tryptophan 5-monooxygenase activation protein zeta)
- MBNL1 (muscleblind like splicing regulator 1)
- RPLP1 (ribosomal protein lateral stalk subunit P1)
- NPM1 (nucleophosmin 1)
- IRF2BP2 (interferon regulatory factor 2 binding protein 2)
- TXNIP (thioredoxin interacting protein)
- PDLIM5 (PDZ and LIM domain 5)
- GNAS (GNAS complex locus)
- FOXP1 (forkhead box P1)
- ITGA2 (integrin subunit alpha 2)
- DPYD (dihydropyrimidine dehydrogenase)
- RPS6 (ribosomal protein S6)
- JMJD1C (jumonji domain containing 1C)
- MATR3 (matrin 3)
- ZSWIM6 (zinc finger SWIM-type containing 6)
- SAMD9 (sterile alpha motif domain containing 9)
- RBM39 (RNA binding motif protein 39)
- STAU1 (staufen double-stranded RNA binding protein 1)
- IFIT3 (interferon induced protein with tetratricopeptide repeats 3)
- PNRC1 (proline rich nuclear receptor coactivator 1)
- FTL (ferritin light chain)
- ERC2 (ELKS/RAB6-interacting/CAST family member 2)
- ARFGEF2 (ARF guanine nucleotide exchange factor 2)
- OSMR (oncostatin M receptor)
- ALCAM (activated leukocyte cell adhesion molecule)
- STC1 (stanniocalcin 1)
- NIPBL (NIPBL cohesin loading factor)
- ASPH (aspartate beta-hydroxylase)
- DSTN (destrin, actin depolymerizing factor)
- VCL (vinculin)
- PJA2 (praja ring finger ubiquitin ligase 2)
- BZW1 (basic leucine zipper and W2 domains 1)
- RAB10 (RAB10, member RAS oncogene family)
- PIBF1 (progesterone immunomodulatory binding factor 1)
- CD44 (CD44 molecule (IN blood group))
- ARIH1 (ariadne RBR E3 ubiquitin protein ligase 1)
- IPO7 (importin 7)
- RPS24 (ribosomal protein S24)
- RPLP0 (ribosomal protein lateral stalk subunit P0)
- RTN3 (reticulon 3)
- IFIT2 (interferon induced protein with tetratricopeptide repeats 2)
- CUL4B (cullin 4B)
- PPDPF (pancreatic progenitor cell differentiation and proliferation factor)
- PALLD (palladin, cytoskeletal associated protein)
- ARHGAP29 (Rho GTPase activating protein 29)
- ARL6IP1 (ARL6 interacting reticulophagy regulator 1)
- TPX2 (TPX2 microtubule nucleation factor)
- VDAC1 (voltage dependent anion channel 1)
- TAF1D (TATA-box binding protein associated factor, RNA polymerase I subunit D)
- RAB2A (RAB2A, member RAS oncogene family)
- HIVEP2 (HIVEP zinc finger 2)
- GOLGB1 (golgin B1)
- CLIC4 (CLIC family member 4)
- RB1 (RB transcriptional corepressor 1)
- BZW2 (basic leucine zipper and W2 domains 2)
- ANKRD28 (ankyrin repeat domain 28)
- NFE2L2 (NFE2 like bZIP transcription factor 2)
- ANO6 (anoctamin 6)
- MYO9A (myosin IXA)
- JAK1 (Janus kinase 1)
- EFCAB14 (EF-hand calcium binding domain 14)
- CPNE1 (copine 1)
- POTEF (POTE ankyrin domain family member F)
- RLF (RLF zinc finger)
- DGKH (diacylglycerol kinase eta)
- EIF4G2 (eukaryotic translation initiation factor 4 gamma 2)
- IL6ST (interleukin 6 cytokine family signal transducer)
- STK4 (serine/threonine kinase 4)
- DNAJA1 (DnaJ heat shock protein family (Hsp40) member A1)
- TXNRD1 (thioredoxin reductase 1)
- DPM1 (dolichyl-phosphate mannosyltransferase subunit 1, catalytic)
- RO60 (Ro60, Y RNA binding protein)
- RAB14 (RAB14, member RAS oncogene family)
- EIF1 (eukaryotic translation initiation factor 1)
- PTPN13 (protein tyrosine phosphatase non-receptor type 13)
- RPL39 (ribosomal protein L39)
- COPB1 (coat protein complex I subunit beta 1)
- MBNL2 (muscleblind like splicing regulator 2)
- ABL2 (ABL proto-oncogene 2, non-receptor tyrosine kinase)
- CKAP5 (cytoskeleton associated protein 5)
- BMPR2 (bone morphogenetic protein receptor type 2)
- ATP1B1 (ATPase Na+/K+ transporting subunit beta 1)
- SP100 (SP100 nuclear body protein)
- PKM (pyruvate kinase M1/2)
- ZC3H11A (zinc finger CCCH-type containing 11A)
- ARF1 (ARF GTPase 1)
- PITPNB (phosphatidylinositol transfer protein beta)
- AFF4 (ALF transcription elongation factor 4)
- IFITM3 (interferon induced transmembrane protein 3)
- ASH1L (ASH1 like histone lysine methyltransferase)
- COPA (coat protein complex I subunit alpha)

Gene list: Almonertinib (mesylate)_Hs 766T
Almonertinib (mesylate) perturbation in Hs 766T cell line (Tahoe Therapeutics)
